# CPC010 A549 6H-stock1n-27488-10.0

Organism: Homo sapiens
Source: Enrichr library LINCS L1000 Chem Pert
Set type: genes differentially expressed after treatment with a drug or compound
Resource: https://clue.io/

Up-regulated or higher (90):
RASGRF1, CEP76, DCAF11, HDGFL3, MARS1, TGFBR2, NSUN6, MAP3K7, NOTCH1, KIAA0408, IQGAP1, HLTF, NTRK2, CPA2, COL1A1, ABCA4, CIZ1, ZNF10, DLEC1, BTBD2, GPR107, PPCDC, JPT2, CACNG4, DR1,
BZW1, INHBE, MRM1, FBXO9, DICER1, CLTA, LHX1, OLFML2B, ATP2B1, HADH, TLCD3A, EI24, EP400, BRD3OS, GTF2H3, GCLC, ICA1, LAP3, GPC1, PTK2B, KLK8, SYNRG, NPRL3, CACNG5, GFAP,
LAMA2, CD44, GPD2, ARHGAP19, EMG1, PLCE1, HEMK1, TM9SF2, CNMD, HOMER2, CHMP3, NR0B2, SMYD3, PPP1CA, TRIM13, NR0B1, BTF3P11, LSM14A, BIRC2, PAX4, LOC145678, FLJ42627, SMC3, BCLAF1, UTP14A,
FBXL12, IL17RC, TANK, ABCD3, ADH5, ITGA2B, NOS3, ADSL, ARHGAP22, ARHGAP33, NKAPD1, CPD, COX7C, APC2, CARMIL1

Down-regulated or lower (81):
PIK3R4 AK2 ARTN CLN5 CYP2A7 ZSCAN12 FAM174B GCAT ZNHIT1 PLXNA1 H2AC11 CASP6 PUM2 HESX1 FKBP4 CAPN1 HCN2 ITGA5 CSNK1G1 ZZEF1 ATP6V1D P4HTM DUSP1 CCN2 ERG
ZNF821 BRD4 DNAH9 USP6NL ZRSR2 CALM1 CPS1 BAD TMEM97 ZSCAN16 TOR1A ITGA6 RXYLT1 PRCP ARID5B ATXN7L1 C6orf62 SRC PLCB3 ZYX ARHGAP33 ZNF862 BRCA1 TP53BP1 DEPDC5
ZNF93 GATA3 C11orf71 TMCO1 EGFR XBP1 DTNB CD24 AFM BEND5 TCERG1 IPO9 CDKN1C CCDC59 EIF5A RPL18 CAPRIN2 ALMS1 ZPBP HYOU1 TOP2A PIGH BLOC1S1 LPGAT1 CUL4B
ATP2A3 DDR1 AMBN FUBP1 HAB1 ADCY2
